Silenced gene: ZDHHC16
Species: Homo sapiens
Database: CM4AI KOLF21J CRISPRi Gene Perturbation Atlas, Harmonizome

Up-regulated genes (231):
A3GALT2, ABCA8, ABCB11, AGAP2, AGTR1, AMDHD1, AMER2, AMIGO3, AMPD1, ANGPTL7, APOBEC1, APOBEC3H, ARHGAP21, ARPC1A, ART1, ASB15, ASTL, ATP2B3, ATP7B, AVIL, AWAT2, B4GALNT2, BTBD16, BTNL9, C20orf202,
C6, CA5A, CABP7, CALHM3, CATSPERT, CAVIN3, CCDC198, CD5, CDHR5, CEND1, CERS5, CHCT1, CHST5, CLDN16, CLEC5A, CLXN, CNGB1, COL17A1, CRYGA, CSF1R, CSK, CX3CR1, CYP2W1, DEFB1, DHH,
DISC1, DMRTC1B, DPY30, DRC5, DRD3, DTYMK, DUOX2, DUSP7, FAM167A, FAM177B, FAM50B, FGF21, FMNL1, FOXC2, FYB1, GALNT3, GCM2, GHRH, GJD2, GLG1, GMCL2, GNG13, GNGT2, GOSR1, GPR180,
GPR55, GSG1L2, H2BC12L, H4C12, HAND2, HSF4, HTR3C, ICAM2, IGF2BP1, IKZF5, IL22RA1, IL40, ISM2, ITIH2, KCNA5, KCNJ9, KCNK15, KIAA1958, KIF17, KXD1, LGALS14, LIFR, LRRC14, LRRC61, LTB,
LY6H, LY6K, MAPK1, MCCD1, MCHR1, MCPH1, METTL21C, MIA, MINAR2, MOB3A, MRLN, MRPS18A, MS4A13, MTCL1, MUC22, MVB12A, MYOG, NANOS2, NAP1L2, NCK2, NDUFS4, NEUROD4, NEUROG3, NIPAL4, NLRP9,
NOG, NPIPB8, NPPC, NR1H4, NUTM2F, OR10A2, OR1C1, OR2A1, OR56B2, ORM1, OSR2, OTOR, OTX1, PALMD, PARP15, PAX4, PCDHB7, PER2, PGAP2, PGBDF, PIWIL3, PKD1, PMP2, PNMA6F, PNOC,
POU2AF1, POU3F2, PROP1, PRR18, PTPRC, QSER1, RBM6, RD3, RGS4, RIIAD1, RNASE6, ROPN1B, RSPO3, RTP4, S100A1, S100A2, SAXO3, SCGN, SELPLG, SEPTIN12, SERF1B, SERPINA9, SERPINB7, SLC13A2, SLC22A10,
SLC22A13, SLC22A16, SLC23A3, SLC38A3, SLC39A12, SLC39A13, SLC6A18, SLC7A9, SLCO1B3, SOST, SOSTDC1, SP3, SPAG8, SPATA31A1, SPI1, SPMIP1, SPMIP10, SPRN, SRL, TAS2R3, TAS2R41, TAS2R46, TBX21, TCP10L, TEKT5,
TFEC, TG, TIGIT, TMEM225B, TMEM235, TMIGD3, TPRA1, TRIM31, TSPAN32, TUBA3D, UBN2, UQCRQ, VGLL3, VTCN1, WNT11, XAGE3, XKR3, ZAP70, ZBTB43, ZC3H11B, ZG16, ZNF132, ZNF26, ZNF346, ZNF534,
ZNF648, ZNF662, ZNF729, ZNF737, ZNF81, ZPLD1
